# Pexidartinib (hydrochloride)_NCI-H460

Organism: Homo sapiens
Source: Harmonizome dataset Tahoe Therapeutics Tahoe 100M Perturbation Atlas
Set type: drug perturbation
Association: gene-drug perturbation associations by differential expression of gene following drug perturbation
Measurement: gene expression by RNA-seq

Pexidartinib (hydrochloride) perturbation in NCI-H460 cell line (Tahoe Therapeutics)

Increased expression (100):
- NAMPT (nicotinamide phosphoribosyltransferase)
- CDH11 (cadherin 11)
- EFNA5 (ephrin A5)
- ASPH (aspartate beta-hydroxylase)
- CXCL8 (C-X-C motif chemokine ligand 8)
- TXNRD1 (thioredoxin reductase 1)
- TRIO (trio Rho guanine nucleotide exchange factor)
- HSPD1 (heat shock protein family D (Hsp60) member 1)
- LIMCH1 (LIM and calponin homology domains 1)
- HSP90AB1 (heat shock protein 90 alpha family class B member 1)
- GBE1 (1,4-alpha-glucan branching enzyme 1)
- IGFBP3 (insulin like growth factor binding protein 3)
- MYOF (myoferlin)
- PABPC1 (poly(A) binding protein cytoplasmic 1)
- GRAMD1B (GRAM domain containing 1B)
- HSP90B1 (heat shock protein 90 beta family member 1)
- NEK7 (NIMA related kinase 7)
- HSP90AA1 (heat shock protein 90 alpha family class A member 1)
- EEF2 (eukaryotic translation elongation factor 2)
- COL5A2 (collagen type V alpha 2 chain)
- COL8A1 (collagen type VIII alpha 1 chain)
- CTSC (cathepsin C)
- RASSF8 (Ras association domain family member 8)
- CENPF (centromere protein F)
- GAPDH (glyceraldehyde-3-phosphate dehydrogenase)
- EPB41L3 (erythrocyte membrane protein band 4.1 like 3)
- PGK1 (phosphoglycerate kinase 1)
- NRCAM (neuronal cell adhesion molecule)
- PM20D1 (peptidase M20 domain containing 1)
- LDHA (lactate dehydrogenase A)
- SEMA3A (semaphorin 3A)
- GDA (guanine deaminase)
- RTN4 (reticulon 4)
- SPTBN1 (spectrin beta, non-erythrocytic 1)
- SLC39A8 (solute carrier family 39 member 8)
- PSD3 (pleckstrin and Sec7 domain containing 3)
- ESYT2 (extended synaptotagmin 2)
- TOP2A (DNA topoisomerase II alpha)
- MKI67 (marker of proliferation Ki-67)
- PRRC2C (proline rich coiled-coil 2C)
- NPM1 (nucleophosmin 1)
- DCBLD2 (discoidin, CUB and LCCL domain containing 2)
- PCBP2 (poly(rC) binding protein 2)
- FNDC3B (fibronectin type III domain containing 3B)
- GPRC5A (G protein-coupled receptor class C group 5 member A)
- PDE10A (phosphodiesterase 10A)
- SET (SET nuclear proto-oncogene)
- SERPINB2 (serpin family B member 2)
- CD109 (CD109 molecule)
- FLNB (filamin B)
- TNPO1 (transportin 1)
- ZEB2 (zinc finger E-box binding homeobox 2)
- ELL2 (elongation factor for RNA polymerase II 2)
- ANXA1 (annexin A1)
- SLC2A3 (solute carrier family 2 member 3)
- SLF1 (SMC5/6 complex localization factor 1)
- PTEN (phosphatase and tensin homolog)
- TGFBI (transforming growth factor beta induced)
- SPOCK1 (SPARC (osteonectin), cwcv and kazal like domains proteoglycan 1)
- ITGB1 (integrin subunit beta 1)
- HNRNPA2B1 (heterogeneous nuclear ribonucleoprotein A2/B1)
- ZC3HAV1 (zinc finger CCCH-type containing, antiviral 1)
- ZNF292 (zinc finger protein 292)
- PTGR1 (prostaglandin reductase 1)
- MFF (mitochondrial fission factor)
- FAM13A (family with sequence similarity 13 member A)
- COL4A5 (collagen type IV alpha 5 chain)
- BIRC6 (baculoviral IAP repeat containing 6)
- NUCKS1 (nuclear casein kinase and cyclin dependent kinase substrate 1)
- NDRG1 (N-myc downstream regulated 1)
- LAMC1 (laminin subunit gamma 1)
- SFPQ (splicing factor proline and glutamine rich)
- ASPM (assembly factor for spindle microtubules)
- PPFIBP1 (PPFIB scaffold protein 1)
- KTN1 (kinectin 1)
- MGAT5 (alpha-1,6-mannosylglycoprotein 6-beta-N-acetylglucosaminyltransferase)
- RPS2 (ribosomal protein S2)
- PTPN12 (protein tyrosine phosphatase non-receptor type 12)
- ENAH (ENAH actin regulator)
- TPR (translocated promoter region, nuclear basket protein)
- TNFAIP3 (TNF alpha induced protein 3)
- FTL (ferritin light chain)
- ENO1 (enolase 1)
- PDIA3 (protein disulfide isomerase family A member 3)
- SLC2A13 (solute carrier family 2 member 13)
- COL4A6 (collagen type IV alpha 6 chain)
- TGFBR1 (transforming growth factor beta receptor 1)
- CARD16 (caspase recruitment domain family member 16)
- NUP58 (nucleoporin 58)
- PDIA6 (protein disulfide isomerase family A member 6)
- NQO1 (NAD(P)H quinone dehydrogenase 1)
- EZR (ezrin)
- CSNK1A1 (casein kinase 1 alpha 1)
- FTH1 (ferritin heavy chain 1)
- ACTG1 (actin gamma 1)
- DDIT4 (DNA damage inducible transcript 4)
- B2M (beta-2-microglobulin)
- KMT2C (lysine methyltransferase 2C)
- HNRNPA1 (heterogeneous nuclear ribonucleoprotein A1)
- CRIM1 (cysteine rich transmembrane BMP regulator 1)

Decreased expression (100):
CD55, PDE3A, PITPNC1, CDH13, TPT1, DPP10, AUTS2, ADGRD1, AGAP1, VCL, SMAD2, CUX1, RPS24, PCBP3, PDLIM5, DHRSX, SMOC1, HERC4, ATP1B3, PLCB1, RAB31, DENND1A, PTPRM, INTS6, SQSTM1,
WARS1, XYLT1, SOX6, AHNAK, AEBP2, MAP7, PDE4D, RABGEF1, EXT1, PCDH9, GNB1, NCKAP5, NTN4, LSAMP, TTC28, RPH3AL, FMNL2, SVIL, NT5C2, RPL31, PTPRN2, ADARB2, FAM107B, SOD2, FOXK1,
SHANK2, BMP6, CHL1, SOX4, GLCCI1, AADAC, GABRE, OXSR1, FSTL4, RPL38, C9orf153, PRG2, AKAP13, HMGA2, THSD4, AGTPBP1, OGDH, PAPPA, CLMP, LAMB4, ZNF644, RPL36A, SLCO1C1, WNT2B, GLRX,
NEDD4L, P3H2, MYPN, RPS6, ARHGEF4, RBFOX1, RANBP17, IGF1R, ZBTB20, DNAH11, GFPT2, NR4A1, MTHFD1L, MAML3, BTG1, ITGA2, FOXC1, KDM4B, PCDH15, N4BP2L2, ARHGEF10, ZSWIM6, FNDC3A, CLIP1, VTI1A
